Organism: Homo sapiens
Source: Harmonizome dataset LINCS L1000 CMAP Signatures of Differentially Expressed Genes for Small Molecules
Set type: small molecule perturbation
Association: gene-small molecule associations by differential expression of gene following small molecule perturbation
Measurement: gene expression by L1000 assay

Increased expression (57):
ANXA1, ARHGEF2, ASNS, ASS1, ATF3, ATF4, BTG1, CBS, CCL2, CCL20, CCN1, CEBPB, CEBPG, CFD, CLDN3, CTH, CXCL8, DDIT3, DDIT4, DNAJB9, EGR1, ESR1, FAM107A, GADD45A, GADD45B,
GARS1, H1-2, H2BC12, HERPUD1, HMOX1, IFRD1, IGFBP5, KLF4, KRT23, MAFF, MAP1LC3B, MSLN, MYC, NIBAN1, NUPR1, PCK2, PHGDH, PMAIP1, PSAT1, PTX3, RELB, RIOK3, SARS1, SLC7A11, STC2,
TIPARP, TRIB3, UGDH, VEGFA, VTCN1, WARS1, XBP1

Decreased expression (25):
1060P11.3, ATP1A1, AURKA, BIRC5, CALM3, CCNA2, CCNF, CENPA, CLCA2, DLGAP5, FLRT3, GSTP1, IFI16, IFITM2, IFITM3, KIF20A, MLLT11, NPY, PLK1, RPS6KA1, SPARC, TGM2, TOP2A, TUBB, UBE2S

Set: BRD-K94173926_-666_A375_6.0_h_10.0_um
